# LJP008 HA1E 24H-I-BET151-3.33

Organism: Homo sapiens
Source: Enrichr library LINCS L1000 Chem Pert
Set type: genes differentially expressed after treatment with a drug or compound
Resource: https://clue.io/

Up-regulated or higher (101):
- RASSF2 (Ras association domain family member 2)
- AGT (angiotensinogen)
- HERC5 (HECT and RLD domain containing E3 ubiquitin protein ligase 5)
- BBLN (bublin coiled coil protein)
- TXNRD1 (thioredoxin reductase 1)
- BTG2 (BTG anti-proliferation factor 2)
- CES1 (carboxylesterase 1)
- FABP4 (fatty acid binding protein 4)
- PRKAR2B (protein kinase cAMP-dependent type II regulatory subunit beta)
- FCGBP (Fc gamma binding protein)
- PEG10 (paternally expressed 10)
- REEP1 (receptor accessory protein 1)
- EPHX1 (epoxide hydrolase 1)
- KLK5 (kallikrein related peptidase 5)
- UBL3 (ubiquitin like 3)
- SCNN1A (sodium channel epithelial 1 subunit alpha)
- TCF4 (transcription factor 4)
- MEF2C (myocyte enhancer factor 2C)
- DNAJC12 (DnaJ heat shock protein family (Hsp40) member C12)
- FYN (FYN proto-oncogene, Src family tyrosine kinase)
- SERPINF1 (serpin family F member 1)
- IL13RA2 (interleukin 13 receptor subunit alpha 2)
- PEG3 (paternally expressed 3)
- ADCY9 (adenylate cyclase 9)
- RGS2 (regulator of G protein signaling 2)
- ATF3 (activating transcription factor 3)
- AKR7A3 (aldo-keto reductase family 7 member A3)
- REC8 (REC8 meiotic cohesin complex component)
- SRPX (sushi repeat containing protein X-linked)
- FGL1 (fibrinogen like 1)
- PRKCZ (protein kinase C zeta)
- DUSP22 (dual specificity phosphatase 22)
- AKAP12 (A-kinase anchoring protein 12)
- C14orf132 (chromosome 14 open reading frame 132)
- CCNG2 (cyclin G2)
- SCGB2A1 (secretoglobin family 2A member 1)
- REG1A (regenerating family member 1 alpha)
- HOXA10 (homeobox A10)
- GEM (GTP binding protein overexpressed in skeletal muscle)
- AKR1B10 (aldo-keto reductase family 1 member B10)
- AMFR (autocrine motility factor receptor)
- MATN2 (matrilin 2)
- IQGAP1 (IQ motif containing GTPase activating protein 1)
- ALDH3A2 (aldehyde dehydrogenase 3 family member A2)
- SHTN1 (shootin 1)
- PBX1 (PBX homeobox 1)
- MYH10 (myosin heavy chain 10)
- BCL6 (BCL6 transcription repressor)
- OAT (ornithine aminotransferase)
- GNA11 (G protein subunit alpha 11)
- AHCYL2 (adenosylhomocysteinase like 2)
- H2AC6 (H2A clustered histone 6)
- AKR7A2 (aldo-keto reductase family 7 member A2)
- PRAF2 (PRA1 domain family member 2)
- VNN1 (vanin 1)
- GNB5 (G protein subunit beta 5)
- TOB1 (transducer of ERBB2, 1)
- MTUS1 (microtubule associated scaffold protein 1)
- ADH1B (alcohol dehydrogenase 1B (class I), beta polypeptide)
- FKBP1B (FKBP prolyl isomerase 1B)
- SPTSSA (serine palmitoyltransferase small subunit A)
- DAG1 (dystroglycan 1)
- EZR (ezrin)
- HOXA5 (homeobox A5)
- FHL1 (four and a half LIM domains 1)
- STXBP1 (syntaxin binding protein 1)
- H1-2 (H1.2 linker histone, cluster member)
- LAGE3 (L antigen family member 3)
- ZNF331 (zinc finger protein 331)
- H2BC12 (H2B clustered histone 12)
- TFRC (transferrin receptor)
- CDKN1A (cyclin dependent kinase inhibitor 1A)
- CEMIP2 (cell migration inducing hyaluronidase 2)
- JAK1 (Janus kinase 1)
- PDPK1 (3-phosphoinositide dependent protein kinase 1)
- IFI6 (interferon alpha inducible protein 6)
- ADI1 (acireductone dioxygenase 1)
- BLNK (B cell linker)
- NUP210 (nucleoporin 210)
- ENPP1 (ectonucleotide pyrophosphatase/phosphodiesterase 1)
- MAN1A1 (mannosidase alpha class 1A member 1)
- CXADR (CXADR cell adhesion molecule)
- G6PD (glucose-6-phosphate dehydrogenase)
- MAN2A1 (mannosidase alpha class 2A member 1)
- TMT1A (thiol methyltransferase 1A)
- PTP4A1 (protein tyrosine phosphatase 4A1)
- AKR1C1 (aldo-keto reductase family 1 member C1)
- IGHM (immunoglobulin heavy constant mu)
- ID1 (inhibitor of DNA binding 1)
- ZFP36 (ZFP36 zinc finger CCCH-type)
- FBLN1 (fibulin 1)
- RPS6KA1 (ribosomal protein S6 kinase A1)
- H4C3 (H4 clustered histone 3)
- KIF2C (kinesin family member 2C)
- AKR1C3 (aldo-keto reductase family 1 member C3)
- NR4A2 (nuclear receptor subfamily 4 group A member 2)
- ENAH (ENAH actin regulator)
- SAT1 (spermidine/spermine N1-acetyltransferase 1)
- CREM (cAMP responsive element modulator)
- HEBP1 (heme binding protein 1)
- LAMP5 (lysosome associated membrane protein 5)

Down-regulated or lower (143):
- ADAM12 (ADAM metallopeptidase domain 12)
- ADGRG1 (adhesion G protein-coupled receptor G1)
- ALCAM (activated leukocyte cell adhesion molecule)
- ALDH3A1 (aldehyde dehydrogenase 3 family member A1)
- AMD1 (adenosylmethionine decarboxylase 1)
- ANXA1 (annexin A1)
- APOD (apolipoprotein D)
- AQP1 (aquaporin 1 (Colton blood group))
- AQP3 (aquaporin 3 (Gill blood group))
- ARHGDIB (Rho GDP dissociation inhibitor beta)
- AUTS2 (activator of transcription and developmental regulator AUTS2)
- AZGP1 (alpha-2-glycoprotein 1, zinc-binding)
- BCAT1 (branched chain amino acid transaminase 1)
- BGN (biglycan)
- BHLHE41 (basic helix-loop-helix family member e41)
- C1QB (complement C1q B chain)
- CALB1 (calbindin 1)
- CALR (calreticulin)
- CBR3 (carbonyl reductase 3)
- CCDC86 (coiled-coil domain containing 86)
- CCL2 (C-C motif chemokine ligand 2)
- CCL4 (C-C motif chemokine ligand 4)
- CCL8 (C-C motif chemokine ligand 8)
- CD38 (CD38 molecule)
- CD3D (CD3 delta subunit of T-cell receptor complex)
- CD69 (CD69 molecule)
- CFLAR (CASP8 and FADD like apoptosis regulator)
- COPS7A (COP9 signalosome subunit 7A)
- CRYAB (crystallin alpha B)
- CRYZ (crystallin zeta)
- CST1 (cystatin SN)
- CXCL1 (C-X-C motif chemokine ligand 1)
- CXCL10 (C-X-C motif chemokine ligand 10)
- CXCL11 (C-X-C motif chemokine ligand 11)
- CXCL14 (C-X-C motif chemokine ligand 14)
- CXCL5 (C-X-C motif chemokine ligand 5)
- CXCL6 (C-X-C motif chemokine ligand 6)
- CXCL8 (C-X-C motif chemokine ligand 8)
- CXCL9 (C-X-C motif chemokine ligand 9)
- DOK5 (docking protein 5)
- EDN1 (endothelin 1)
- EFS (embryonal Fyn-associated substrate)
- EGF (epidermal growth factor)
- ELF5 (E74 like ETS transcription factor 5)
- ELOVL6 (ELOVL fatty acid elongase 6)
- FABP5 (fatty acid binding protein 5)
- FABP7 (fatty acid binding protein 7)
- FKBP11 (FKBP prolyl isomerase 11)
- FNDC3B (fibronectin type III domain containing 3B)
- FOSL1 (FOS like 1, AP-1 transcription factor subunit)
- GBP1 (guanylate binding protein 1)
- GBP2 (guanylate binding protein 2)
- GNG11 (G protein subunit gamma 11)
- HBB (hemoglobin subunit beta)
- HLA-DQA1 (major histocompatibility complex, class II, DQ alpha 1)
- HMGCS1 (3-hydroxy-3-methylglutaryl-CoA synthase 1)
- HNRNPH3 (heterogeneous nuclear ribonucleoprotein H3)
- HSPA8 (heat shock protein family A (Hsp70) member 8)
- ICAM1 (intercellular adhesion molecule 1)
- IDO1 (indoleamine 2,3-dioxygenase 1)
- IFRD2 (interferon related developmental regulator 2)
- IGFBP3 (insulin like growth factor binding protein 3)
- IGHD (immunoglobulin heavy constant delta)
- IGHM (immunoglobulin heavy constant mu)
- IGKC (immunoglobulin kappa constant)
- IGKV3-20 (immunoglobulin kappa variable 3-20)
- IGL (immunoglobulin lambda locus)
- IGLJ3 (immunoglobulin lambda joining 3)
- IGLV1-40 (immunoglobulin lambda variable 1-40)
- IL32 (interleukin 32)
- INHBA (inhibin subunit beta A)
- ITGBL1 (integrin subunit beta like 1)
- JMJD6 (jumonji domain containing 6, arginine demethylase and lysine hydroxylase)
- KCNN4 (potassium calcium-activated channel subfamily N member 4)
- KRT14 (keratin 14)
- KRT15 (keratin 15)
- KRT17 (keratin 17)
- KRT19 (keratin 19)
- LGR5 (leucine rich repeat containing G protein-coupled receptor 5)
- LOX (lysyl oxidase)
- LY6D (lymphocyte antigen 6 family member D)
- MAFF (MAF bZIP transcription factor F)
- MAL (mal, T cell differentiation protein (MAL blood group))
- MAPK13 (mitogen-activated protein kinase 13)
- MARCKS (myristoylated alanine rich protein kinase C substrate)
- MOK (MOK protein kinase)
- MRPL15 (mitochondrial ribosomal protein L15)
- MTMR2 (myotubularin related protein 2)
- MYBPC1 (myosin binding protein C1)
- NBN (nibrin)
- NDRG2 (NDRG family member 2)
- NFKBIA (NFKB inhibitor alpha)
- NIBAN1 (niban apoptosis regulator 1)
- NMI (N-myc and STAT interactor)
- NREP (neuronal regeneration related protein)
- OLFML3 (olfactomedin like 3)
- OXTR (oxytocin receptor)
- PLAAT4 (phospholipase A and acyltransferase 4)
- PLBD1 (phospholipase B domain containing 1)
- PLTP (phospholipid transfer protein)
- POLE2 (DNA polymerase epsilon 2, accessory subunit)
- PRSS23 (serine protease 23)
- PSMB8 (proteasome 20S subunit beta 8)
- PSMB9 (proteasome 20S subunit beta 9)
- PYCR1 (pyrroline-5-carboxylate reductase 1)
- RASGRP1 (RAS guanyl releasing protein 1)
- RCN1 (reticulocalbin 1)
- RDX (radixin)
- RHOBTB3 (Rho related BTB domain containing 3)
- RIN2 (Ras and Rab interactor 2)
- S100A11 (S100 calcium binding protein A11)
- S100A2 (S100 calcium binding protein A2)
- S100P (S100 calcium binding protein P)
- SCD (stearoyl-CoA desaturase)
- SERPING1 (serpin family G member 1)
- SLAMF8 (SLAM family member 8)
- SLC1A3 (solute carrier family 1 member 3)
- SMAGP (small cell adhesion glycoprotein)
- SPAG4 (sperm associated antigen 4)
- SPRY2 (sprouty RTK signaling antagonist 2)
- SUB1 (SUB1 regulator of transcription)
- TARP (TCR gamma alternate reading frame protein)
- TGM2 (transglutaminase 2)
- TM4SF1 (transmembrane 4 L six family member 1)
- TMEM176B (transmembrane protein 176B)
- TNC (tenascin C)
- TNFAIP2 (TNF alpha induced protein 2)
- TNFAIP6 (TNF alpha induced protein 6)
- TPM1 (tropomyosin 1)
- TPM4 (tropomyosin 4)
- TRBC1 (T cell receptor beta constant 1)
- TRIM29 (tripartite motif containing 29)
- TRIP6 (thyroid hormone receptor interactor 6)
- TSPAN4 (tetraspanin 4)
- TXNDC9 (thioredoxin domain containing 9)
- VCAM1 (vascular cell adhesion molecule 1)
- WARS1 (tryptophanyl-tRNA synthetase 1)
- WNT5A (Wnt family member 5A)
- XBP1 (X-box binding protein 1)
- XIST (X inactive specific transcript)
- XPO7 (exportin 7)
- YTHDF1 (YTH N6-methyladenosine RNA binding protein F1)
- ZIC1 (Zic family zinc finger 1)
